# Sox21 (DataSet_11_142)

Organism: Mus musculus
Source: KnockTF
Method: differential expression after knockdown or knockout of a transcription factor or cofactor; direction is not given

Most changed genes, in the source's order (500):
Il4, Ctxn3, Mrgpra4, Nudt6, Dclre1b, Slc6a20b, Defb51, Or6c38, 4930452G13Rik, Wdr95, Ncam2, Mab21l3, Oprd1, Nuf2, Nkg7, Sh2d7, Myf5, Tex12, Sftpc, Srpk3, Tnr, Or10ag58, Nrg2, Gm5086, Or2n1b,
Gm2837, Abcb1b, Rgs9, Cysltr1, Clec18a, F420014N23Rik, Vmn2r114, 1700122O11Rik, Slc25a21, Grid1, Nptx2, Fga, Slc6a12, 1700001K23Rik, Or12j4, Ntn5, Tcp10b, Or8g22, Iah1, Cldn17, Tas2r107, Or10s1, Dach2, Dnajb13, Krt32,
Dpysl5, Zfp57, Klk5, Zfp819, Vmn2r77, Or10ad1c, Or13a19, Mppe1, Slc24a4, Scgb1a1, Zic4, Gadl1, Vmn2r75, Bend7, Cyp2t4, Or4p23, Kprp, Or2w4, Kcnh5, Rsph1, Chrna1, Foxg1, Rrad, Tmem190, Dgki,
Lrrc30, Tex101, Spink5, Klk1b11, Ankmy1, Psors1c2, Synj2, 1110032F04Rik, Caps2, Bnipl, Foxe1, Kcnh7, Celf6, Zfp606, Ctps2, St6gal1, Amdhd1, Slfnl1, Kcnf1, Ccdc68, Arr3, Col4a6, Speer5-ps1, Notch1, Amtn,
Or2a57, Or8k1, Fv1, Ppp1r1a, Uty, 4933402J07Rik, Cyp27b1, Espn, Lrrc24, Hsd17b2, Mmp12, Sfxn5, Atpaf1, Reln, Defb20, Defb34, Pebp4, Vmn2r89, Ttc9b, Crmp1, Agbl2, a, Ugt2a1, Cdh23, Hbb-y,
Fgfbp1, Chrm2, Slc45a3, Fads6, Il12rb2, Or12e13, Krt15, Fbxl13, Or2aj5, Ranbp17, Zdhhc19, Pnma1, Gdf5, Tlr4, Gm16287, Nat3, Rarres1, Lpin1, Cr2, Rhox4a, Mmp16, Tnfsf15, Apol10b, Cysltr2, Gprc5d,
A230056J06Rik, Degs1l, Fam170b, Kcnq4, Or5p56, Sprr3, Cntn3, Gpr141, Add2, Sfi1, Ifit1, Fbxw20, Efcab10, Gm5141, Tmem233, Cspg5, Acadsb, Grhl2, Gm12359, Slc39a5, Meis2, Defb4, Asb5, D030028A08Rik, Nhlrc4,
F2, Matcap2, Crybb1, Or4f4b, Ccdc138, Tmem179, Rag2, Vmn1r151, Ubash3b, Ppp2r3a, Il10, Fcho1, Vstm2b, Gpr15lg, Or10ag57, Nrp, Gstm7, Klhl32, Gad1, Tnfrsf1b, Kif12, Rfx7, Satl1, Chrna10, Nat8,
Dock2, Ankfy1, Gpr84, Gdf1, Wnt16, Slpi, Or2l13, A730020M07Rik, Pik3r5, Phactr1, Il5ra, Folr1, Ina, Aspdh, 1700069L16Rik, Arhgap26, Gm7694, Sema3g, Itga2b, Tas1r1, Dsg3, Nfatc2, Ampd1, Pdzk1ip1, Gjb3,
Or5d41, Krt35, Dcx, Erg, Pdcd1lg2, Vmn2r121, Vmn2r65, Hpgds, Rnf38, Nvl, 6030468B19Rik, Ccdc142, Wfikkn2, AY512915, Hmgcs2, Elf4, Zfp708, Elf3, H60c, Pax1, Crhr1, Atp6v1c2, Gm5458, 9130019P16Rik, 4933430I17Rik,
Gria1, Bdkrb1, Vmn1r52, 1700025N23Rik, Eppk1, Whrn, Gm14137, Or5t16, Cyp2a4, Thpo, Cyp4f40, Gabra4, Gng3, Klra1, Adh4, Krt6a, Prm3, Afp, Mup19, Jph3, Vmn2r20, Slc27a2, Otop1, Thsd7a, Casp12,
Agrp, 4932435O22Rik, Or6d13, Ninj2, Cyp4b1, 5430427M07Rik, Meis1, Tex28, B3galt5, Sirpb1a, Prss16, Calml3, Cypt4, Gm4871, Ppp1r14d, Gm15104, Pcyox1l, Fsip1, Wdr11, Myt1l, Lama3, Fbxl2, Slc1a2, Adam23, Kcna5,
Eda, Plekhg1, Tmprss11d, Vmn2r62, Tmem38b, Cgnl1, Tpsab1, Acacb, Sec31b, Gzmb, Ranbp3l, Or4k41, Tff2, Zbtb16, Tal2, Vmn2r60, Dsc2, Hoxa6, Hsd11b1, Slc39a12, Adamtsl3, Sval1, Tbce, Tdrd1, Or10c1,
Rbfox3, Mmp28, Itpripl1, Hpdl, Mybpc1, Hpx, Mmd2, Cdk1, Aox4, Dmrtc1b, P2rx6, Lgi1, Apoa1, Duox1, 4933411K16Rik, Mpzl3, Ggt6, Sox21, Thrsp, Tekt5, Cyp4f39, Cacna1c, Serpina3m, Glra1, Ntsr2,
Ctsr, Ptafr, Myf6, Txlng, Adamtsl1, 2410137M14Rik, Fcgr2b, Klhl23, Frem3, Cck, Or1s2, Ucp1, Gm11346, Cd33, Eml5, Prss50, Krtap11-1, 2310002L09Rik, Tmod1, Elavl3, Siglecg, Il4ra, T, Stard4, Edn1,
Krtap4-25, Ltk, Fcamr, Jakmip1, Acer1, Or2ag18, Calr3, Defb45, Lrrc14b, 1700016P04Rik, AY074887, Rin3, Atp2b3, Slc20a1, Slc9d1, Accsl, Rxfp3, Zfp385b, Anxa8, Prss51, Itgb1bp1, Gm4532, Tmem200c, Lrrc23, Sstr3,
Or4f14b, Flrt2, Prokr1, Dab1, 1700061I17Rik, Fam25a, Lamb3, Hemk2, Clrn1, Cox17, Or6c211, Nos1, Stat1, Sec14l5, Onecut3, Prdm12, C2cd3, Or5k1, Klk1b26, Tceanc, Agxt2, Ly6k, Cdhr5, Sgcg, Hcn4,
Pglyrp3, Slc17a8, Grifin, Ifna12, Enkur, Il5, Musk, Ccdc141, Nap1l3, Plekhh1, Cdh18, Or52e7, Ttll11, Zmat4, Fpr1, Cd55, Galnt12, Ggt5, Ttll5, Grm1, Aloxe3, Kcnd3, Lce1b, Zfp69, Or4d6,
Aqp4, Rhox4e, Rbm38, Syn3, Or2a51, Pof1b, Clec2i, Vezt, Vmn2r85, Clcnka, Sel1l3, Ccdc3, Utp14b, Hao2, Or4c127, Ccl8, Vmn2r46, Cidea, Cyp3a13, Zfp516, Ccl25, Dio2, Neurl3, Ly6i, Lin9,
Slc26a1, Or7h8, Cntnap5a, Fkbp5, Atp12a, Psg17, Cldn8, Or5d18, Cd8b1, Steap2, Gldn, Klra12, Trim71, Xpnpep2, Bnc1, Birc3, Fermt3, Arhgap40, Tbx22, Mamdc4, Avpr1a, Ubqlnl, Rbpjl, Ucma, Nt5c1b
